Organism: Homo sapiens
Source: Harmonizome dataset LINCS L1000 CMAP Signatures of Differentially Expressed Genes for Small Molecules
Set type: small molecule perturbation
Association: gene-small molecule associations by differential expression of gene following small molecule perturbation
Measurement: gene expression by L1000 assay

Increased expression (50):
- 1060P11.3
- AGR2 (anterior gradient 2, protein disulphide isomerase family member)
- AKR1C1 (aldo-keto reductase family 1 member C1)
- ARPP19 (cAMP regulated phosphoprotein 19)
- BTG3 (BTG anti-proliferation factor 3)
- CCL20 (C-C motif chemokine ligand 20)
- CDC42 (cell division cycle 42)
- CERS6 (ceramide synthase 6)
- CLDN10 (claudin 10)
- CTTN (cortactin)
- CXCL2 (C-X-C motif chemokine ligand 2)
- CXCL3 (C-X-C motif chemokine ligand 3)
- CXCL8 (C-X-C motif chemokine ligand 8)
- FOS (Fos proto-oncogene, AP-1 transcription factor subunit)
- FOSB (FosB proto-oncogene, AP-1 transcription factor subunit)
- GPX3 (glutathione peroxidase 3)
- GSTM3 (glutathione S-transferase mu 3)
- HOPX (HOP homeobox)
- IFRD2 (interferon related developmental regulator 2)
- ITM2A (integral membrane protein 2A)
- ITM2C (integral membrane protein 2C)
- LAPTM4B (lysosomal protein transmembrane 4 beta)
- LCN2 (lipocalin 2)
- LTA4H (leukotriene A4 hydrolase)
- LYPD1 (LY6/PLAUR domain containing 1)
- MAGEA12 (MAGE family member A12)
- MAGEA3 (MAGE family member A3)
- MAGEA6 (MAGE family member A6)
- ME1 (malic enzyme 1)
- MEIS1 (Meis homeobox 1)
- MN1 (MN1 proto-oncogene, transcriptional regulator)
- OSBPL10 (oxysterol binding protein like 10)
- P3H2 (prolyl 3-hydroxylase 2)
- PLBD1 (phospholipase B domain containing 1)
- PPP1CB (protein phosphatase 1 catalytic subunit beta)
- QPCT (glutaminyl-peptide cyclotransferase)
- RSRP1 (arginine and serine rich protein 1)
- SIK1 (salt inducible kinase 1)
- SKIC2 (SKI2 subunit of superkiller complex)
- SLC15A2 (solute carrier family 15 member 2)
- SORT1 (sortilin 1)
- SPON1 (spondin 1)
- STXBP2 (syntaxin binding protein 2)
- TIMP3 (TIMP metallopeptidase inhibitor 3)
- TNFAIP3 (TNF alpha induced protein 3)
- TNNC1 (troponin C1, slow skeletal and cardiac type)
- TNNC2 (troponin C2, fast skeletal type)
- TSPAN13 (tetraspanin 13)
- VCAM1 (vascular cell adhesion molecule 1)
- VNN1 (vanin 1)

Decreased expression (78):
ADIRF ADM ADO ARID4B ASF1A AURKA BAMBI BASP1 BAZ1A BLCAP BTG1 CCND1 CDCA4 CDKN1B CHD7 CHSY1 CITED2 COL15A1 CRABP2 CXCL12 DEFB1 DNAJB1 EGR2 FAS GABPB1
GARRE1 GSPT2 GTF2E1 HERPUD1 IFIT3 IGFBP5 IGFBP6 IGHD IGHM IGKV1-5 IGKV4-1 JMJD6 KLHL9 KRT14 KRT15 MARCKS MCL1 MID1IP1 MYC NET1 NRBF2 NRN1 NUP62 OPN3 PATZ1
PDLIM5 PLAAT4 PLK1 RAB31 RPP38 SCGB2A2 SEPHS1 SFRP1 SLC30A1 SNAP25 SOX4 SPP1 TBC1D31 TBPL1 TFF1 TFF3 TGIF1 TNFRSF1A TP53 USP6NL VCAN WAC WEE1 XBP1 ZHX2
ZMIZ1 ZNF217 ZNF22

Gene set: BRD-A60245366_AS-601245_SKBR3_3_h_3.33_um
